Organism: Homo sapiens
Source: Enrichr library LINCS L1000 Chem Pert
Set type: genes differentially expressed after treatment with a drug or compound
Resource: https://clue.io/

Up-regulated or higher (25):
- FOLR1 (folate receptor alpha)
- BAG3 (BAG cochaperone 3)
- FUT8 (fucosyltransferase 8)
- PLIN2 (perilipin 2)
- DNAJA1 (DnaJ heat shock protein family (Hsp40) member A1)
- DNAJB1 (DnaJ heat shock protein family (Hsp40) member B1)
- ENOSF1 (enolase superfamily member 1)
- DYRK3 (dual specificity tyrosine phosphorylation regulated kinase 3)
- HMOX1 (heme oxygenase 1)
- RIPK4 (receptor interacting serine/threonine kinase 4)
- BMP6 (bone morphogenetic protein 6)
- HSPA5 (heat shock protein family A (Hsp70) member 5)
- DKK1 (dickkopf Wnt signaling pathway inhibitor 1)
- AKR1C2 (aldo-keto reductase family 1 member C2)
- HSPA6 (heat shock protein family A (Hsp70) member 6)
- TACC2 (transforming acidic coiled-coil containing protein 2)
- SFN (stratifin)
- IFITM1 (interferon induced transmembrane protein 1)
- S100P (S100 calcium binding protein P)
- HSPA1A (heat shock protein family A (Hsp70) member 1A)
- JADE2 (jade family PHD finger 2)
- HSPA8 (heat shock protein family A (Hsp70) member 8)
- HSPH1 (heat shock protein family H (Hsp110) member 1)
- AKR1C1 (aldo-keto reductase family 1 member C1)
- JMJD6 (jumonji domain containing 6, arginine demethylase and lysine hydroxylase)

Down-regulated or lower (30):
ABAT AEBP1 CCN1 CCN2 COL10A1 COL11A1 COMP FEZ1 FHL1 G0S2 GPX3 HOXA10 IGFBP5 IL1RN ITGBL1 LAMP3 LRRC15 LRRC17 MFAP5 PEG10 SFRP4 ST6GAL1 TAGLN TCF4 THBS2
THY1 TMSB15A TNC TXNIP ZFP36L2

Gene set: LJP005 BT20 3H-radicicol-0.37
